Organism: Homo sapiens
Source: Harmonizome dataset LINCS L1000 CMAP Chemical Perturbation Consensus Signatures
Set type: small molecule perturbation
Association: gene-small molecule associations by differential expression of gene following small molecule perturbation
Measurement: gene expression by L1000 assay

Increased expression (209):
AKIP1, NIP7, TRIAP1, CA5A, RAD51D, MIS18A, FGF23, NXT1, MILR1, EDA2R, TIMM8A, ZNF576, BRIX1, LYRM4, GPATCH4, DDX47, CD58, YAF2, PNO1, PARL, NDUFB5, EMC6, TIMM50, OSGEPL1, EXOSC2,
PCDHGA10, IMPG2, TAF1B, SPRYD7, RBBP9, PDSS1, PRICKLE3, FPGS, MRPL2, EIF2B3, KCNC4, MRPL9, MRPL52, GATC, COA7, PRDM9, GET3, KLHDC3, BAALC, HES2, PIBF1, FOXL1, PCDHGA3, NDUFA2, NDUFAF4,
ACOX2, MRPS18C, MMACHC, MAIP1, B4GALT7, ATG7, F2RL2, LSM12, ADRA2B, TMEM223, ARMCX4, H2BC3, MRPS18A, HAND1, MLX, SLC1A7, MED18, PRKG1, PAFAH1B2, ZNF639, HSPB6, GTF2H1, RPAIN, C12orf43, TMEM126B,
PCDHGA1, SCNM1, ERCC8, DNAJC24, COPS4, PRDM16, PIAS2, PUS7L, DSCC1, BCKDHA, B4GAT1, MNAT1, SNRPB2, DHODH, AQP4, TEX13A, CCDC68, SAMSN1, BNIP1, MAP3K20, STON1, RPP40, POLE3, PRMT3, CCL24,
AIMP1, HEMK2, ABT1, TIPIN, USE1, ETV3, SSR3, LLPH, ABO, NCBP2, ZNF669, NREP, MRPS28, EXOSC9, CDKAL1, SURF2, H1-4, ETV2, POU3F2, PSRC1, PAX3, ICOSLG, MTPAP, ANAPC10, COQ3,
CCDC90B, OGFOD1, TARBP2, ELP4, APIP, GINS1, TEX13B, EXOSC5, CXCL8, HCRT, NOL12, NTF3, EEF1E1, TBC1D22B, SDHAF1, MRAS, UBE2NL, C19orf53, TAAR3P, SPIDR, LATS1, HOXD12, MED28, CCDC59, LYRM2,
CRACDL, FAM76A, BMPR1B, NABP2, HOXA6, MRPS15, B3GALNT1, ERH, GABRA1, MRPL58, SIRT4, MRPL48, GLMN, B9D1, PKD1L1-AS1, COMMD8, COA4, NOL10, DIMT1, FASTKD3, FPGT, SNRNP27, GPN3, WNT16, ADRB1,
MRPS22, MYL6B, GADD45GIP1, ATPAF2, GPALPP1, CYP2A13, GEMIN2, C5, CRADD, SELENOT, SPEG, TBCC, ELAC1, MYF5, CYP20A1, ZNRD2, C1orf54, TMEM209, BIRC5, RPL26L1, IGSF6, SPRR3, TRIM13, AKAP4, AP4M1,
DNAJB5, KLK15, BRD3OS, DRG2, AKR1C4, VASP, ANAPC13, TCEAL1, ZNF136

Decreased expression (191):
GARS1, SMARCA2, AFF1, TESK2, SH3BP5, EPRS1, LRPAP1, UBAP2, TRIP12, IGF2R, WNK1, HECA, HDLBP, CUX1, ADAR, KCNB1, FOXJ2, KCNAB2, SF3A1, CYB5R3, ACSL3, CRYBG1, MTMR3, MCM3AP, TMEM131,
JAK1, SND1, SREBF2, TMEM109, CREB3L2, SCUBE2, GRN, ZC3H11A, PMEL, PDXDC1, AACS, CDK2, DYNC1H1, RAPGEF2, MARF1, BACH2, CRY2, SEC31A, BRD1, TUT7, GOLGA3, NUCB2, EP300, FBXL7, TM9SF2,
ATG13, FARP2, HIVEP1, WARS1, CDK5RAP3, COBL, PACSIN2, FOXO3, TPP1, ZBTB5, KIAA0930, CUL4B, RALGPS1, IQSEC1, HSPA1L, PABPC3, TTC21B, SLC7A1, SEMA4D, ARHGAP17, SPATA2, GCC1, EP400, TOB2, PITPNA,
OPN3, CELF1, NPHP4, PI4K2A, SLC7A8, RPA1, LEF1, IRF4, PLEKHM1, IQGAP1, NPIPA1, STAU1, BCL2L13, ZNF304, PDPK1, CDH1, IL2RG, CNOT1, SEC16A, ZBTB40, PLOD3, MORC2, TLE4, TMEM97, RUFY2,
MNT, BCORL1, HLA-F, GOLGB1, FBLN1, DIAPH1, SLTM, RAB5B, UBE4A, RAB3GAP1, RBM6, MYO1D, THOC2, RBM10, ANK3, ARID5B, GALNS, COL5A2, ARHGEF12, BAHD1, DDX42, TECPR2, HERC2, FYCO1, UBR4,
SMC1A, MKNK2, SNRK, CRAT, MFAP3L, AOC2, BRD4, ARHGAP32, PKD1P1, PARP12, PRDM2, RERE, SPAG1, ZNF609, ELF4, UPF3B, SYNE2, KIF13B, TAP1, HK1, ZC3HAV1, PDHA1, MICAL3, ATG2B, SERINC3,
CRELD2, TRANK1, RNF216, HSPH1, GYG2, PROSER1, PSIP1, SMARCC2, ADD1, SLC35A2, EIF5B, USP4, PLEKHG3, APOD, INSIG1, CASK, SPECC1L, DGS2, CALCOCO1, TAPBP, ZBTB39, ARHGEF7, WDR44, HECTD4, ACO2,
TOP1, EZH1, TMEM127, MKRN1, CREBBP, P4HA2, FNBP1, BRD8, C11orf24, KLF10, AP3D1, MAN2A2, PDCD4, RNF38, PIK3CD, EFNB3

Gene set: BRD-K49656278
